# GSK-2110183

Organism: Homo sapiens
Source: Enrichr library LINCS L1000 Chem Pert Consensus Sigs
Set type: genes differentially expressed after treatment with a drug or compound
Resource: https://maayanlab.cloud/sigcom-lincs/#/Download

Up-regulated or higher (246):
LUM, ASPN, CPA3, PAPOLG, TFAP2C, ANKRD10, TNS3, CXCL13, FRY, ALOX5, NNMT, RGS5, NOTCH2NLA, TPP1, PELI2, ANGPTL2, ACKR3, WDFY3, FBLN2, TIMP3, ASPM, EXT1, SCARB2, SLC24A3, RAD51AP1,
AMIGO2, SIRT1, SQLE, BACH1, ARNT2, EVI2A, INSIG1, DDX60, EMP1, PCMTD2, MTCL1, TPD52, COL5A1, NCOA2, CCP110, GRK5, MDFIC, SLC35E2B, POGK, SLC38A1, HAL, CXCL9, PLEKHM1, DUSP6, CILP,
PHACTR2, FOXO4, MAP3K1, CKAP2, INPP4B, TRIB3, PPL, CAMK2N1, LPCAT1, AREG, IRS2, WEE1, SEC14L1, VDAC1, TMSB15A, PDGFRL, MXRA5, CCN1, PLXNC1, PAFAH1B1, ADIPOR2, RPS6KA5, MGAT2, TIPARP, SOS2,
PIM1, CHST15, ATXN1, MMP2, ZNF586, DOCK9, MYO6, SERPING1, HOPX, CRCT1, WSB1, DLC1, LY96, DNMT1, INHBB, TPSB2, CXCL11, STON1, ZEB2, EREG, MN1, CTSK, ARHGAP12, ITGBL1, DICER1,
JCHAIN, ZFPM2, TLR4, TENT4A, MFAP5, UBR7, MYO1D, ZNF217, SLC30A1, PTGER4, FUT1, GSPT2, CCNE2, CAV1, PANK3, GAB2, EGR3, MGLL, F13A1, WWC3, SGPP1, TFAP2A, MYC, DKK2, MYB,
ANXA5, RAB8A, SASH1, RTN2, EPHA2, ZBED5, PTGIS, CASD1, FOXF2, LEPROTL1, TLE4, GBP2, RHOBTB3, RASSF2, NOTCH2, CCN2, TBC1D2B, JADE3, RAB2A, KRT18, SLC25A24, DNAJA3, STX6, CXCL10, HSD17B2,
SLC38A2, PEG10, FEZ1, F2RL1, ATP9A, PCGF3, PDGFD, ADGRG6, DAB2, CCNG2, FGFR2, JMJD1C, DCN, NAV3, PTPRE, SLC31A2, AKAP11, SLC20A1, BEX1, CREB1, TOP2A, APOLD1, GOLPH3, FST, NRIP1,
DDX3X, MCL1, PTPRC, WASHC5, THBS2, PPARG, FBN2, C2CD5, ITGAV, ADRA2A, KLHDC2, LRRC15, VPS72, ADNP, OPN3, ASPH, NEDD9, COL5A2, SNAI2, NETO2, HGF, PCF11, KDM6A, ADARB1, BGN,
PMM2, TIMP1, TJP2, RIN2, MET, AMOTL2, KRT8, NIT1, HMGB3, GIMAP6, ARHGAP29, TRIO, TRIB1, DUSP11, DCHS1, HHEX, CD55, AHR, WASHC4, ELMO1, TNFAIP1, NEDD4, SMC1A, NAV2, EGR2,
PAXIP1, MOSPD1, ELK3, FBLN1, RRM2, OGT, C1QB, SFTPB, STK39, TUBGCP3, LMO3, ADGRF5, TCF7L2, SLCO4A1, DUSP5, TPSAB1, HBP1, RARRES2, TUFT1, FAM3C, SMAD3

Down-regulated or lower (247):
ACTG2, ADCY2, ADD3, ADM, AFP, AK1, AK4, AKAP12, AKIRIN1, ALDH3A1, ANG, AP2M1, APOC1, APOC2, APOE, APOO, AQP1, ARPC5L, ASRGL1, ATF5, ATP1B3, ATP5MC2, AUTS2, BAMBI, BATF3,
BCAS2, BCL2A1, BIN1, BPHL, BUD23, CA12, CAPN3, CAPN6, CCL5, CCNB1IP1, CCNG1, CD59, CDC20, CDH3, CDKN1A, CKB, CLASRP, CLDN3, CLDN8, CMC2, CNN1, COG7, CORO1A, CREB3L1, CREM,
CRYAB, CRYM, CSRP2, CSTA, CTSW, CXCL12, CXCL2, CXCL3, CXCL5, CXCL8, CYP1B1, DDIT4, DEPTOR, DHRS3, DIRAS3, DLK1, DLST, DNAJC7, DOK5, DRC9, E2F2, EIF3I, ELF5, ENC1, ENO2,
EPHX1, ERAP2, EYA1, EYA2, FAIM2, FAM107A, FAM162A, FAM171A1, FCGBP, FOXC1, FOXG1, FPGS, FSCN1, FTH1, FXR1, GABRP, GDF15, GMDS, GMPS, GNAI2, GNAL, GPC3, GPM6B, GSTP1, GTPBP8,
GUK1, GYG1, HBD, HLA-DQA1, HMOX1, HSPA5, HSPA8, HSPB1, HSPD1, IER3IP1, IFRD2, JMJD6, JUN, KCNMB1, KLHL27, KRT15, KRT5, LCN2, LEFTY1, LGMN, LGR5, LTF, MAGT1, MAL, MAP1B,
MATN2, MCAM, MDK, MIA, MKNK2, MLF1, MMP12, MRPL40, MSMB, MUC5AC, MUC5B, NANS, NDRG2, NDUFS8, NEFH, NKX3-1, NMB, NME4, NME5, NQO1, NR1H2, NR2F2, NRGN, NRIP3, NUP93,
NUPR1, ODAM, OLFM4, P4HA1, PACSIN3, PARM1, PCSK1N, PCYOX1, PDZK1IP1, PEBP1, PEG3, PENK, PF4, PFKP, PGC, PIAS2, PIGR, PIR, PITX1, PLAAT4, PLIN3, PLOD2, POLR2C, POLR2I, PRKACB,
PROM1, PRSS21, PSME4, PTX3, QDPR, RABEPK, RARRES1, RBP1, RCN1, RFC2, RGS4, RHOC, RNF167, RNFT2, RPL26L1, RPP40, S100B, SAT1, SCGB2A1, SDC2, SDF2L1, SEC13, SEC61B, SELENBP1, SERPINA1,
SERPINA3, SERPINB6, SERPINI1, SGCB, SH3BGR, SIX2, SLC2A1, SLC31A1, SLC44A4, SLC4A1, SLC4A4, SLC5A6, SLC6A14, SNAP25, SNCA, SNRPD3, SORBS2, SOX10, SPP1, SRC, SRPRB, STEAP1, TAC1, TARBP1, TCN1,
TESC, TF, TFF1, TGFBR3, TNC, TNFAIP3, TNFSF13, TPD52L1, TSPAN1, TSPAN8, TSPYL5, TUBB2A, TWF2, UBE2S, UCHL1, UQCRH, UROD, USP14, VSNL1, WFDC2, WIF1, ZNF274
